# Ppara KO mouse GSE6864 sample 981

Organism: Mus musculus
Source: Enrichr library Gene Perturbations from GEO
Set type: genes differentially expressed after knockdown, knockout, mutation or overexpression of the named gene
Resource: http://www.ncbi.nlm.nih.gov/geo/

Up-regulated or higher (329):
1200015M12Rik, 2010106E10Rik, Abcb1a, Abcg2, Abcg5, Abhd17c, Acot9, Actn4, Akp3, Akr1a1, Akr1b7, Alad, Aldh1a1, Amn, Anxa13, Anxa2, Anxa4, Ap2m1, Ap2s1, Apoa1, Apoa4, Apob, Apoc3, Apol9b, Aprt,
Arf6, Arhgdia, Arhgef16, Arhgef5, Arpc2, Atp5mk, Atp6ap2, Bag1, Baiap2l1, BC094435, Bkgd, Bsg, Calm2, Calml4, Ccl25, Cct5, Cdhr5, Cdipt, Cdk11b, Cdkn1a, Cdkn2b, Cdr2, Ceacam1, Cela2a, Ces2a,
Ces2e, Chgb, Chka, Chmp2a, Cideb, Cirbp, Ckmt1, Cldn7, Clint1, Clta, Cltc, Cmpk1, Cnbp, Cndp2, Comt, Coro2a, Cox4i1, Coxfa4, Crip1, Gip, Ctnna1, Ctrl, Ctse, Ctss, Ctsz,
Cubn, Cyb5a, Cyp27a1, Cyp2b10, Cyp3a11, Cyp3a13, Cyp3a25, Cyp4b1, Cyp4f14, Cystm1, Dazap2, Dcxr, Defa-rs10, Defa31, Degs2, Dgat2, Dmbt1, Dnpep, Gpt, Dpp4, Dstn, Efhd2, Ehd1, Eif1, Eif5,
Eif6, Epcam, Eps8l3, Errfi1, Ets2, Fabp6, Fcgbp, Fos, Fth1, G6pc1, Gabarap, Gde1, Gkn1, Gkn2, Glud1, Gm5526, Gm8225, Gm9790, Gsta1, Gsta4, Gsto1, Gstp1, Guca2a, Guca2b, H1f0,
H1f2, H2az1, H2bc13, H2bc4, H3f3b, Heph, Herpud1, Hint1, Hkdc1, Hmgn2-ps1, Hnrnpd, Hnrnpdl, Hnrnpk, Hsd17b2, Idh3b, Ifi27l2b, Ifi30, Ifit1, Ifit3, Ifrd1, Il18, Isg15, Itpk1, Jpt1, Kdelr1,
Klf4, Klk1, Krt19, Krt20, Krt8, Lad1, Lamp1, Lct, Ldha, Leap2, Lgals2, Lgals3, Lgals3bp, Lgals4, Lgals6, Lgals9, LOC100504949, Lrrc59, Lsr, Lypd8, Lypd8l, Mapk13, Mapk6, MARC2, Mical1,
Misp, Mrfap1, Mrpl27, Mt1, Mt2, Muc13, Muc17, Myh14, Myl6, Myo15b, Myo1d, Myo5b, Myo7b, Ndufa3, Nfkbia, Nherf1, Noct, Nr1d1, Nt5c, Nts, Nucb1, Oas1a, Oasl1, Oaz1-ps, Odc1,
Pcyt2, Pdcd6, Pde9a, Pdlim1, Pepd, Pgap4, Pgk1, Pglyrp1, Pgrmc1, Phgr1, Pigo, Pim3, Pitpna, Pkm, Pla2g12b, Plekhb2, Plin3, Pls1, Pmaip1, Pnp2, Pnrc1, Ppp1r14d, Prap1, Prdx5, Prkcd,
Prodh, Prr13, Psmb7, Psmc3, Pmp22, Rab11b, Rab4a, Rchy1, Rdh7, Reep3, Reg1, Reg3g, Rhou, Zfp36, Rpl13a, Rpl23, Rps27l, Rps27rt, Rps3, Rps5, Rps8, S100a10, S100a11, S100a6, Sar1b,
Sat1, Sdcbp2, Sdhb, Selenof, Selenow, Septin5, Serpinb6a, Sesn1, Sgk1, Sidt2, Skil, Skp1, Slc25a3, Slc25a5, Slc30a4, Slc34a2, Slc35b3, Slc39a4, Slc3a2, Slc40a1, Slc46a1, Slc51a, Slc6a8, Smdt1, Smpd2,
Smpdl3a, Snrpe, Snx17, Snx3, Spink1, Spint1, Spint2, Sqstm1, Srp54a, Srsf5, St14, Stard10, Sult1b1, Syngr2, Taldo1, Tbcb, Tcim, Tcn2, Tdp2, Tff1, Tff2, Tff3, Tfg, Timm23, Tkt,
Tm4sf5, Tm6sf2, Tmed2, Tmem208, Tmem37, Tmem41a, Tmem54, Tmigd1, Tmsb4x, Tnip1, Tob1, Tor1aip2, Tprn, Tspan13, Tuba1b, Txnip, Ubald2, Ubb-ps, Ubc, Uba52, Ugt2b34, Vamp8, Vdac2, Vti1b, Wasf2,
Xpnpep1, Xpnpep2, Zdhhc7, Zg16

Down-regulated or lower (271):
Eci2, Chchd2, Serp1, Cyb5r3, Hadhb, AY036118, Cd24a, Rplp0, Abhd17a, Rpl28, Rpl36a, Cyp4a10, Dnase1, Cycs, Amy2a4, Etfb, Tm9sf2, GM20253, Rps28, Hmgcs2, Rpl27a, Lap3, Nfe2l2, H2-Q2, Casp6,
Prxl2a, Aco1, H2-Aa, Susd2, Slc25a15, Hadha, Slc27a4, Ptprc, Stt3b, Tgoln1, Dbp, Pdcl3, Chchd2l2, Aadac, Rpl37rt, Por, Acaa1b, Pank3, Eif4a2, Lyz1, Stard4, Scd2, Gm4076, Rab9, Ero1a,
Rbp2, GM19420, Suclg1, Slc2a2, H2-T13, Gm13430, Dbi, Ugt2b5, Aldob, Acox1, Chdh, Ace, Gpx1, Rpl31-ps12, Try5, Acot8, Cyp4f16, Igh-VJ558, Ech1, Lyz2, Rpl13, Cpt2, Rpl39, Sacm1l, Mdh2,
Srgn, Acad11, Acaa2, Rps29, Egln3, Xdh, LOC433053, Fbp1, Atp5pf, Slc25a20, Ddx17, Cd52, Rpl23a, Gm10268, Neat1, LOC630855, Adh1, Iglv1, Ccl5, Gm12481, Slc6a20a, Sco2, Rpl12, Bpnt1, Clca1,
Rps15a, Retsat, Cat, Acadl, Arg2, Atp5mf, Impa1, Ppia, Clec2h, Gm12191, Sod1, Tpt1, Actg1, Acadvl, Naip5, Abhd6, Hspa8, Ncoa4-ps, Rps6-ps4, Igkv12-46, Actg2, Selenop, Rpl35a, Prr15, Ugt1a10,
Anpep, Gm6788, Pbld2, Rfk, Cela3b, Hsp90b1, Itln1, Rps23, Mptx1, Gm12508, Azin1, Eef1a1, Defa24, Ctrb1, Gpx2, Fbp2, Treh, Rps25, Rps2, Creb3l3, Igkv6-20, Ahcyl2, Rpl10a, H2ac23, Mdh1,
Sephs2, Maoa, Tm4sf4, Sfxn1, Prss2, Reg4, Ms4a10, Pabpc1, Rps17, Defa5, Reg3b, Ctnnb1, Slc2a5, Papss2, Hspa5, Rab30, LOC100503721, Eif4a1, Ogdh, Rps7, Rpl26, Ca4, Cd36, Defa29, Nat8f4,
Cldn15, Casp7, AW112010, Rps20, Mgst1, Aldh1b1, Rps16-ps2, Psmb8, Rhob, Fabp1, Abhd3, Psme2, Myh9, Slc5a4b, Scp2, Cox5a, Rpl10, Slc7a7, Calr, Gm7536, Fut8, Slc13a2, Etfdh, Crot, Me1,
Abcd3, Ephx2, Pnliprp2, Rps3a1, Adtrp, Pigr, Defa4, Cbr1, H2-Eb1, Scin, Igkv15-103, Cda, Rpl19, Vnn1, Kdelr2, Defa-rs2, Glo1, Plin2, Etfa, Aspa, Gm19579, Hsd17b4, Jchain, Ptgr1, Slc27a2,
Lpgat1, Nptn, Hsd17b11, Enpp3, Hspd1, Gzmb, Pgam1, Erbb3, Klf5, Gzma, Rnase4, Sprr2a1, Dhrs4, Cd74, Adipor2, Aldh3a2, Igkj1, Sprr2a2, Aqp1, Rpl31-ps17, Mmp7, Gdpd3, Rpl14-ps1, Cyp2c65, Fabp2,
Sec14l2, Idh1, Gm10269, Gm16409, Mme, Kctd12, Rps15, Cst3, Fmo5, Ada, Igkv8-30, Prdx1, Epb41l3, Ces2c, Rpl7, Eci1, Eef1b2, Rplp2, Slc5a1, RAB1, Srsf1

Study: GSE6864
